Organism: Homo sapiens
Source: Enrichr library RummaGEO DrugPerturbations 2025
Set type: genes differentially expressed after treatment with a drug or compound
Resource: https://rummageo.com/

Up-regulated or higher (840):
CEP83, TPCN1, ZNF251, RPLP1, PIK3AP1, BOLA1, ZNF627, EMP3, MON2, PYCR1, CEBPA, RANBP9, QARS1, ADCY7, MTHFD1L, PLIN3, LARS1, PLEC, NFKB2, MTERF2, PDE7A, RTL6, PRDM11, BLOC1S5, CDPF1,
ZNF619, EIF3L, HMGCL, MAGED2, FAM149B1, LACC1, ADCY9, TLX2, ZC3H6, IGF2BP3, AGRN, MXD4, SLC7A2, PPP3CB, GON4L, POLH, CSRP3, MAPK1IP1L, RPS16, NOTCH1, TRIM22, PITPNM2, ACD, GIPC3, ZNF518A,
P2RY8, PIKFYVE, SIRT5, MPZ, RAB3D, ZNF469, PRP4K, GARRE1, SLC22A15, RPL5, CD82, ISL1, DHRS12, ATP9A, SENP6, GOLGB1, NOPCHAP1, ZMAT3, BTBD2, RGS16, PRRC2A, LTAP1, RPS5, ARHGEF18, EIF3G,
ZNF140, LINGO3, ZBTB40, INTU, NACA, EIF3H, ARHGEF2, PODXL2, RHOF, GRN, ABR, PPFIBP1, BEX2, PRSS12, OGT, GMPR2, CCDC32, WASHC3, BBS2, MLXIP, IRF8, SNTB2, RPS3, SIPA1L3, SLC9D1,
LRP6, ZNF84, ZNF19, TSNARE1, FBXO25, TTC14, TMEM18, DCAF8, RPS3A, SEPTIN14, H2BC12, RPL39, KLLN, FAM32A, PARP4, MYH10, PXMP4, TRMU, PRSS57, FOSL2, LYRM4, PUS1, TRAPPC6A, PLAU, TRIAP1,
HRK, TEC, PSME1, MSL2, SHPRH, KDM3A, ALDOC, NUDT3, NR1D2, ATP6V0A2, RPS20, H1-0, PPIP5K1, PLPPR2, RNF31, ADGRL1, UBE2N, DBH, RPL28, CPVL, TMEM181, MTMR9, NBPF12, TRIP10, NTSR1,
EIF4B, WBP4, TTC32, CDC42BPB, CCDC169, MDGA1, RFX5, BNIP3, TRAFD1, ZNF783, LMO4, N4BP2L1, ZNF623, COPA, LRIF1, PHLDA3, TMEM116, RHBDD1, RET, ZFP36L2, ADCK1, CTNNA1, MPHOSPH8, STAT3, FBXO22,
LGALS1, VPS51, ARHGAP44, LAMP5, PTPN13, HMGA2, FBXO11, ARHGEF7, FRYL, NBPF6, PCDHA6, PLD2, NXPH4, TDRD9, ARSD, GAS6, CAMKK2, WNT7B, ABAT, NOP53, PIBF1, FCGRT, EXOC4, CDHR1, KCNC3,
SETDB1, ZNF217, PLEKHG4, ELL, ADM2, ASH1L, SIMC1, TYSND1, S100A10, HLA-DRB3, RESF1, COMMD3-BMI1, MSN, FBXO21, RPS24, PITPNC1, RPL15, MOCS2, PLXNB1, NDUFAF7, TMEM43, IRF2BPL, HEMK1, RPL22, MED12,
RPS15, RNASET2, ANKRD10, KBTBD11, ID2, TCF12, TSPYL1, ACTN4, REEP6, MARVELD1, DDX3Y, CRAMP1, CDC37, GPATCH2L, SLC25A37, ZDHHC21, ZNF322, EPB41L2, FNBP1, IRAG2, ZKSCAN1, DNAJC4, FDXR, EIF3E, MTSS2,
AGAP1, MCFD2, ANAPC16, NADK, ITM2B, TSPOAP1, RBAK-RBAKDN, GGA2, TBL1X, MMP14, CACNA1E, POLR3C, EPHB4, PTPN3, ERCC5, UROS, GTF2H5, CARD6, ZNF503, ANXA4, DDAH2, SLC35E2B, ACSF2, EVI5L, GIPC1,
TGDS, PSMD5, DHX37, HMX3, R3HDM2, TDRD7, JMY, B3GALT6, TAX1BP3, EIF3K, H6PD, SCUBE1, ZFC3H1, DSCAM, ACAD8, ILRUN, ZNF517, CHI3L1, RPL34, SESN1, CNOT12, MYORG, IL3RA, PARP8, SH3TC1,
RAP2A, FAM53B, PLXNC1, BLTP1, MYO1G, MPND, SYT3, NLRP4, AKAP8L, RBM8A, RAB13, RPL12, IRX3, NCAM1, NADSYN1, CEBPZ, PCBP3, MPO, CD4, MLC1, DLX5, PDCD11, ZFYVE28, GMIP, INPP5F,
ZSWIM7, ACSL1, COMMD3, OTUD5, THNSL1, H2BC4, TSPAN31, LTB, GNA15, FAM117A, MATK, SFTPA2, TMTC4, LHPP, PLD3, CXXC5, TRIM16, METAP1D, CHLSN, ULBP2, RAD50, SIGIRR, INSR, CLMB, LRRC47,
SNAP25, CERS2, CCDC102A, GSTK1, KDM5A, FURIN, USP49, BIRC6, BIK, KCNG1, TDRKH, ZNF785, PBXIP1, ZNF780A, BCL9, TNFRSF14, CREBRF, PIP5K1C, PRKAR1B, LIX1L, ZNHIT6, ACTA2, PTK2, DGKQ, EEF1A1,
VPS13C, RXYLT1, RINL, ZKSCAN3, CCNB1IP1, ARHGAP45, SMOX, ZBTB33, PROX1, CLK4, KCTD10, NACC2, OS9, PTP4A3, TMEM54, KDM4B, BTAF1, SPIRE2, CPM, LRRC20, EIF3F, RAB20, MLF1, DDX50, STARD7,
ZNF185, RIN1, GABRA4, DBT, EIF4E3, CPPED1, RNF5, STON1-GTF2A1L, PELI3, CPZ, NIBAN2, TARS2, JAG1, BIRC2, CSNK1A1, RPS15A, GTF3A, CCNA1, ZNF556, CDC42EP3, NOMO3, CFAP68, ADAMTSL5, CRTC1, ICOSLG,
STOX2, C3, NKD2, ZNF738, METRNL, F3, PGPEP1, CA2, BST2, GNG7, RPL23, VPS37B, GPR68, RACK1, PARK7, ICAM3, NCALD, STMN3, GPR183, IFFO2, FBXW8, TPP2, AIFM3, TRIM68, FTH1,
CRY1, SETDB2, CHD1L, ARRDC4, CTPS2, CDON, APBB3, DLL3, NBPF20, ADD3, ERV3-1, SLC23A1, PWWP3A, GPR18, GAMT, SLC43A2, ZNF117, SKI, SLC22A23, SYCP2L, EEF1B2, GFI1, EVPL, LOC102724560, MFAP4,
XAF1, ZNF629, PDLIM1, DOCK6, PWP1, PLCE1, RAB37, EIF3A, DDX17, SLC15A4, FRY, BAHCC1, SUPT5H, YIPF4, MED13L, CORO1B, ZNF431, MORC2, DDA1, NCOA4, VSIG10, KAT6B, SOS1, PRKCSH, RAB4B,
GJA3, UBASH3B, RAB8A, RPL27A, RSL1D1, STK10, TP53RK, C12orf57, HOMER3, ELOF1, MT1F, WIPF2, GAS7, SOCS2, TNFRSF10D, GOLGA8B, GALP, RPL7A, ATP8B2, VENTX, APOBEC3C, ADGRA3, HLA-F, ZFP57, ZNF862,
MXD1, EPOP, PKN1, FRS2, POLRMT, TBC1D16, ZFAND1, MXI1, TTC7A, FLT3, PCMTD2, TPD52, MYO1E, UACA, FOXN3, LRG1, TNFRSF10B, UTY, ZNF44, PXDN, ZC3H12D, SSU72, ARRDC3, IL31RA, ZNF546,
IGFBP7, OGA, BCKDHB, PLAG1, SEMA4C, RNF10, GADD45A, DDIT4, GPT, KSR1, ZFR, CDK6, GPR85, APBA2, ITM2C, FES, ETS2, HECTD4, JMJD1C, PER3, RPS8, STAT2, ZNF383, OAT, CNN2,
EEF1A2, DIRAS1, ERMARD, NFATC1, TEP1, CEPT1, DENND10, P2RY2, INPP5A, GGACT, SIN3B, LAP3, LAPTM4B, STAT5A, ALDH1A3, NUDT16, ADARB1, FLNB, ALKBH7, MLLT10, ZSWIM4, KRT12, OCEL1, PEPD, PTPRN2,
PIK3C3, PREPL, ONECUT2, GPCPD1, CIB3, RUBCNL, MSL3B, ZNF266, CDC42EP5, FAM234A, DIS3, ZNF181, ZNF561, TMEM243, TYK2, CYP2C8, WDR27, GPR20, AHRR, EPS8L2, NBPF14, PSKH1, ABCA2, PSPH, AGMAT,
MYO6, ASS1, USP48, RPL18A, CHPF2, TSEN34, ANKRD13A, RPL10A, PIGM, NUDT18, D2HGDH, RAB6B, TPT1, DENND5A, LRPPRC, PDPK1, SLC30A6, ZNF385A, ITPKC, UPF3A, REX1BD, SATB2, HEATR5B, NCOR2, IL21R,
TMEM161A, RADX, IDUA, IRF1, TXNIP, GABPB2, PARG, FRAT1, DQX1, COX7A2L, EPHB6, MEMO1, RAB34, TTC28, TPM4, SPPL2B, PRR5, GLI2, SLC25A4, KRCC1, SLC25A23, THADA, NOG, IQCJ-SCHIP1, GLMP,
PKD1L3, TGM5, HPS1, PLPPR3, TP53, ELOVL2, GRAMD1A, MSI2, ZNF768, CEP70, AKAP11, HELZ2, JARID2, MT2A, PIGF, QPRT, WBP1L, MT1G, SHANK1, NIPAL2, S1PR5, TRIP6, EIF1AY, ABCA7, TIAL1,
ZBTB48, FUCA1, GPR108, EDRF1, PEX11B, S100A4, NCAPG, RASA3, SFXN4, IGBP1, PGGHG, GPHN, ASAH2B, MED23, PDCD2, SHMT2, DNAJC11, WDR35, SLC25A6, ICAM1, CHCHD7, BTG1, TMEM205, MS4A6A, MVP,
RPS4Y1, MYB, RABGAP1L, RPS14, MT1M, ARMC9, MAVS, GPR27, MIB2, ICAM5, CALB2, SLC2A11, CSPG4, UBAC2, PDCD4, SF3B1, FLNA, IRAK3, AP1G2, UBA7, BARX1, APLP2, COMMD6, KRI1, CITED2,
BRD2, LIF, DTD1, LRRC28, ANAPC5, IKZF2, HES6, METTL25B, SLC35B3, POU4F1, GAB2, RXRA, AMN, RPS6, ZNF778, PROC, NDFIP2, RREB1, IGF2BP2, GLYAT, RPL31, SLC45A4, ZFTA, PDE3B, IGF2BP1,
SEL1L3, CLSTN3, GALM, NKX3-2, IER3, KANK2, WDR11, CBARP, ZNF300, EPB41L3, CHST11, TOP1MT, KATNIP, ZNF717, PARP3, BMF, THYN1, C3orf80, RPL6, FOS, RPS6KA2, TNF, VMA22, KLHL21, PRAG1,
RPL26, WSB2, RCSD1, ZNF529, BCL2L11, NR4A1, ABCC10, RPL36, TMEM53, PDE1B, EEF2, MARCHF7, GIGYF2, PPARA, POLR1D, SPNS2, COG5, RBM48, LPO, ANKRD18B, MDM2, CCDC159, TRIM8, CTNNBIP1, ZNF215,
CEP170B, CTSS, OAZ1, ZMYM2, CCDC57, ADRB1, GCN1, ADCK5, ERAP2, CISH, PRKAG1, TPRG1L, SMIM3, PDE4A, KDM5D

Down-regulated or lower (1441):
AAAS, ABCA5, ABCB10, ABCC5, ABCD1, ABCD3, ABHD11, ABHD12, ABHD17C, ABHD2, ACACA, ACAP2, ACOT2, ACOT9, ACSL3, ACTN1, ADAM10, ADAM15, ADAM9, ADAMTS15, ADCY8, ADD1, ADD2, ADI1, ADIPOR1,
ADISSP, ADNP, ADPGK, ADPRH, AFDN, AGAP3, AGXT, AHCTF1, AHCY, AIDA, AIRIM, AK4, AKR1B1, AKR1C1, AKT1, ALCAM, ALDH18A1, ALDH1B1, ALDH5A1, ALG3, ALKBH5, ALOX5AP, ALX1, AMN1, AMPD2,
ANAPC15, ANKH, ANKRD33B, ANKRD35, ANKRD40, ANKRD50, ANLN, ANP32B, ANP32E, AP1B1, AP1S3, AP2M1, AP2S1, APBB1IP, APBB2, APIP, APMAP, ARAP3, ARCN1, ARF1, ARF3, ARFGAP2, ARHGAP11A, ARHGAP19, ARHGAP30,
ARHGAP32, ARHGEF39, ARHGEF6, ARL2BP, ARL8A, ARPC1A, ARPC2, ARPC5, ARPP19, ARRB2, ASPH, ASPM, ASPNAT, ATAD2, ATF5, ATF7IP, ATG13, ATG3, ATP13A3, ATP2A2, ATP2A3, ATP2B4, ATP6AP1, ATP6V0B, ATP6V0E2,
ATPAF1, ATPSCKMT, AURKA, AURKB, B3GNT5, B4GALNT3, B4GALT6, BAG3, BASP1, BATF, BATF3, BAZ1B, BCAP31, BCL2L12, BCL7C, BFAR, BHLHE22, BIRC5, BMAL2, BMP8B, BMPR1A, BRCA1, BRD9, BSPRY, BTBD3,
BTG3, BUB1, BUB1B, BUD13, BUD23, C12orf75, C16orf54, C17orf58, C1orf198, C1orf35, C4orf46, C7orf57, C8orf33, CACNA2D3, CACYBP, CALM1, CALR, CALU, CAMK1D, CAMK2N2, CAP1, CAPN2, CARNMT1, CASK, CASP1,
CBL, CBX1, CCAR2, CCDC137, CCDC50, CCDC69, CCDC86, CCNA2, CCNB1, CCNB2, CCNE1, CCNF, CCPG1, CCR1, CCR2, CCR5, CCSAP, CCT5, CCT6A, CD109, CD151, CD163L1, CD1D, CD37, CD44,
CD46, CD55, CD59, CD69, CD99, CDA, CDC123, CDC20, CDC23, CDC25A, CDC25B, CDC27, CDC45, CDC6, CDCA2, CDCA4, CDCA5, CDCA7, CDCA7L, CDCA8, CDK1, CDK14, CDK2, CDK5RAP1, CDKN3,
CDT1, CEACAM4, CEACAM6, CEBPD, CEBPE, CELF1, CELSR3, CENPA, CENPE, CENPF, CENPO, CENPU, CENPV, CENPW, CENPX, CEP55, CEP72, CEP78, CEP85, CERS6, CES1, CFDP1, CHAF1B, CHCHD3, CHEK1,
CHML, CHMP5, CHST10, CHST14, CHSY1, CIAPIN1, CITED4, CKAP2L, CKAP4, CKAP5, CKM, CKS1B, CKS2, CLEC12B, CLEC1B, CLEC2A, CLEC4D, CLEC9A, CLIP2, CLN6, CLPB, CLPTM1L, CLSPN, CLSTN2, CLTB,
CMBL, CMC2, CMIP, CMPK2, CMTM6, CMTM7, CNDP2, COIL, COMMD4, COPRS, COPS3, COPS6, COQ3, CORO2A, COTL1, COX6C, CPSF7, CRELD2, CSE1L, CSF2RB, CSK, CSNK2A2, CST3, CT45A1, CT45A10,
CT45A5, CTDSP1, CTDSPL2, CTNNAL1, CTPS1, CTSA, CTSC, CTSD, CTSG, CTSH, CTSL, CTXN1, CUL1, CXCL1, CXCL8, CYB5R1, CYBB, CYBRD1, CYP51A1, CYRIA, CYSLTR1, DARS2, DAZAP2, DBF4, DBI,
DCPS, DDN, DDOST, DDTL, DDX24, DDX39A, DDX60L, DEFA1, DEFA4, DEGS1, DENND3, DEPDC1, DEPDC1B, DERL1, DGKD, DGKG, DHCR24, DHCR7, DHDDS, DHRS13, DHX15, DHX30, DHX33, DHX9, DIAPH3,
DKC1, DLGAP5, DLST, DMXL2, DNAAF5, DNAJB11, DNAJC15, DNAJC5, DNMT1, DNMT3B, DNPEP, DNPH1, DOCK10, DOP1B, DPH3, DPY19L1, DPYSL2, DST, DSTYK, DTL, DTNA, DTYMK, DUSP16, DUT, DVL3,
DYNC2I2, DYRK2, DZIP1, E2F1, E2F2, E2F5, E2F8, EBNA1BP2, ECT2, EEF1AKMT4, EEIG2, EFHD2, EFTUD2, EIF2AK1, EIF2AK4, EIF2B2, EIF2B5, EIF2S1, EIF4E2, EIF4G1, EIF4H, EIF5A2, EIF5AL1, ELMO1, ELOA,
ELOVL6, EMC1, EMC9, EMSY, ENC1, ENTPD6, EPDR1, ERCC4, ERFE, ERH, ERI3, ESCO2, ESPL1, ETFDH, ETS1, ETV5, EXO1, EXOSC10, EXOSC9, EXT2, EXTL3, F2R, FAM111A, FAM163A, FAM20B,
FAM43A, FAM81A, FANCA, FANCC, FANCI, FAR2, FARP2, FASTKD3, FBXO45, FBXO6, FBXO9, FBXW11, FCGR1A, FCHO2, FDFT1, FECH, FEN1, FERMT1, FGL2, FGR, FIBCD1, FKBP3, FKBP4, FKBP5, FKBP9,
FLII, FLVCR1, FNDC3B, FOXM1, FRMD4A, FRMD4B, FUBP1, FUCA2, FUT8, FUZ, FYN, FYTTD1, FZD1, FZD9, G3BP1, G3BP2, GABPB1, GABRG1, GABRR1, GALC, GALNT2, GANAB, GBGT1, GFM1, GGH,
GINS1, GINS2, GINS4, GIT1, GLB1, GLG1, GLO1, GLRX2, GMNN, GMPPB, GMPS, GNAI3, GNAS, GNL3, GNPDA1, GOLGA8O, GOLIM4, GOLM1, GOT2, GPD2, GPM6B, GPR137, GPR160, GPR63, GPSM2,
GPX1, GPX7, GRAMD1B, GRIN2D, GRK2, GRK3, GRK6, GRPEL1, GSDMD, GSE1, GSTM1, GSTP1, GSTZ1, GTF2IRD1, GTF3C2, GTF3C5, GTF3C6, GTSE1, GTSF1, GUSB, GXYLT1, H1-10, H2AZ2, H3-3B, HACD3,
HAPLN4, HASPIN, HAT1, HAUS6, HDAC1, HEXB, HIGD2A, HIP1, HIPK1, HIPK2, HIRA, HIVEP3, HJURP, HLA-B, HLA-C, HLA-E, HM13, HMGB2, HMGB3, HMGCR, HMGCS1, HMMR, HMSD, HNRNPA0, HNRNPAB,
HNRNPD, HNRNPH1, HNRNPH3, HOMER2, HOOK2, HOOK3, HOXA11, HOXA5, HPDL, HS6ST1, HSD11B1, HSD17B11, HSD17B4, HSP90B1, HSPA4L, HSPA5, HSPA8, HSPA9, HSPB1, HTATIP2, HTR1F, HYAL3, HYOU1, IARS1, IARS2,
ICE1, IDH2, IDH3A, IDI1, IDS, IFT56, IFT57, IGSF1, IGSF10, IKBKE, IKZF4, IL10RB, IL12RB2, IL1R1, IL22RA2, IL6R, ILKAP, IMMT, INAVA, INCENP, INSIG1, IPO9, IQGAP2, IRAK1, IRS1,
ISCA1, ISOC1, ISOC2, ITPK1, ITPR1, ITPRID2, ITPRIPL1, IVNS1ABP, JADE1, JPT2, KANSL1, KARS1, KCNE5, KCTD12, KCTD3, KDELR2, KDM5B, KIAA0319, KIAA1549, KIDINS220, KIF11, KIF14, KIF15, KIF17, KIF18B,
KIF20A, KIF20B, KIF21B, KIF22, KIF23, KIF2C, KIF3B, KIF4A, KIF5B, KIFC1, KLF3, KLHDC3, KLHL42, KLHL5, KLHL8, KLHL9, KLRF1, KLRF2, KMT5A, KNL1, KNSTRN, KPNA2, KPNA4, KPNB1, LAMC1,
LAMP1, LARS2, LBR, LCP2, LDHA, LDLR, LGALS9, LHFPL2, LILRA2, LILRB1, LIMD2, LIN28B, LIN52, LIN7A, LIN9, LMAN2, LMBR1, LMNB1, LONRF1, LOXHD1, LPCAT1, LPCAT2, LPGAT1, LPL, LRFN1,
LRIG1, LRP3, LRP8, LRRC4, LRRC58, LRRFIP1, LSG1, LXN, LY6E, LYRM2, LZTS1, M6PR, MAD2L2, MAGEB2, MAK16, MAMDC4, MAN1A1, MAN2A1, MANEAL, MAP10, MAP2K3, MAP3K20, MAP3K21, MAP4K1, MAP4K2,
MAP6D1, MAP7, MAP7D1, MAPK14, MAPK6, MAPKAPK2, MAPKAPK3, MAPRE1, MAPRE2, MARCHF6, MARCKSL1, MCM10, MCM3, MCM4, MCM5, MCM6, MCM7, MCM8, MCOLN2, MCU, MDC1, MDH1, MEA1, MED10, MEF2C,
MELK, MESD, METTL9, MFF, MFHAS1, MFN2, MFSD2A, MGAT4A, MICAL1, MICOS10, MID1IP1, MIS18A, MKI67, MLH3, MLST8, MMP2, MMP28, MMP9, MMS22L, MND1, MNDA, MOK, MORF4L1, MORF4L2, MPEG1,
MPP3, MPRIP, MRAS, MRC2, MRGBP, MRPL13, MRPL47, MRPS11, MRPS2, MRPS34, MRPS35, MRPS6, MRPS7, MS4A3, MSANTD3-TMEFF1, MSMO1, MSRB1, MSRB3, MTAP, MTARC1, MTARC2, MTBP, MTCL2, MTDH, MTFR2,
MTHFD1, MTHFD2, MTRR, MTX3, MUSK, MYBL2, MYCBP2, MYD88, MYDGF, MYO10, MYO5A, NAA20, NAA38, NAA80, NAP1L4, NAPRT, NASP, NAV3, NCAPD2, NCAPD3, NCAPG, NCAPG2, NCAPH, NCBP2, NCBP3,
NCEH1, NCF4, NCS1, NDC1, NDE1, NDFIP1, NDNF, NDRG2, NDST1, NDUFA6, NDUFB5, NDUFS1, NECTIN1, NEDD4, NEIL3, NEK2, NELFB, NETO2, NFAM1, NFATC2, NFE2L1, NHLRC3, NIBAN1, NIN, NINJ1,
NIPA1, NIPSNAP2, NLRC5, NME3, NME4, NOL10, NOMO1, NPTN, NRGN, NRIP1, NRM, NRROS, NSD2, NSD3, NSFL1C, NSUN2, NSUN5, NTHL1, NUCB2, NUCKS1, NUDC, NUDT21, NUDT8, NUF2, NUMB,
NUP188, NUP210, NUSAP1, ODF2, OGDH, OGFOD3, OGFR, OGFRL1, ORAI2, ORC6, ORM2, OSGEP, OSTF1, OTULINL, OXCT1, P4HB, PAFAH1B3, PAG1, PAICS, PALM2AKAP2, PALS2, PARP1, PARP12, PARP2, PARP9,
PATL1, PAX8, PBK, PBRM1, PCBP1, PCBP2, PCDH9, PCDHGC3, PCLAF, PCNA, PCNX1, PCNX2, PCOLCE2, PCYT1A, PDCD10, PDCD6, PDE4D, PDGFC, PDGFD, PDHA1, PDIA3, PDIA4, PDIA6, PDLIM7, PDPR,
PDXK, PECAM1, PER2, PES1, PFKP, PGAM4, PGAM5, PGAP1, PGC, PGK1, PGM1, PHACTR1, PHACTR3, PHC3, PHF19, PHGDH, PHTF2, PIAS2, PIF1, PIGB, PIGBOS1, PIGQ, PIGS, PIGT, PIGU,
PIK3C2B, PIK3CG, PIK3R5, PINK1, PITRM1, PITX2, PKMYT1, PKN1, PKN2, PKP4, PLA2G4A, PLCXD1, PLIN2, PLIN4, PLK1, PLOD3, PLPPR3, PM20D2, PMAIP1, PMEPA1, PMM1, PNMA1, POC1A, POGLUT3, POLA1,
POLA2, POLD2, POLE, POLE3, POLGARF, POLR1A, POLR1F, POLR2B, POLR2G, POLR2H, POMGNT2, POP7, POPDC1, POTEF, PPFIA1, PPIB, PPIF, PPM1G, PPP1R15B, PPP1R16B, PPP1R18, PPP1R9B, PPP2R1A, PPP2R5A, PPP4C,
PPP4R1, PPP5C, PPT1, PPY, PRAC2, PRAM1, PRC1, PRDX2, PRELID1, PRIM2, PRKAR2B, PRKCD, PROSER2, PRPF38B, PRPS2, PRPSAP2, PRR11, PRR16, PRR32, PRRT4, PRSS21, PSAT1, PSD3, PSEN1, PSIP1,
PSMA1, PSMA4, PSMA5, PSMB10, PSMB2, PSMB5, PSMB8, PSMC1, PSMC2, PSMC3IP, PSMD1, PSMD11, PSMD13, PSMD14, PSMD2, PSMD3, PSMD7, PSME3, PSME3IP1, PSRC1, PSTPIP1, PTDSS1, PTGER2, PTGER4, PTK2B,
PTPN18, PTPN22, PTPN7, PTPRA, PTPRC, PTPRJ, PTTG1, PUDP, PUM3, PWP2, PYDC1, QPCT, RAB11A, RAB11FIP3, RAB15, RAB31, RAB33A, RAB33B, RAB3IL1, RAB4A, RAB7A, RAB7B, RABEP1, RABL3, RACGAP1,
RAD21, RAD23B, RAD51, RAD51D, RAI1, RALY, RANGAP1, RANGRF, RASGEF1A, RASGRP2, RASSF2, RASSF3, RASSF4, RASSF9, RBBP7, RBL1, RBM14-RBM4, RBM17, RBM25, RBM28, RBM38, RBMS1, RBMX, RCC1, RCOR1,
RDX, RECQL4, REEP4, REXO4, RFC2, RFC4, RFWD3, RGS14, RGS18, RHOG, RHOU, RIC8A, RIMKLB, RIOX1, RNASE1, RNASE7, RNF145, RNF167, RNF217, RNF26, RNF40, RPL22L1, RPN2, RPRD1A, RPRD1B,
RRAGD, RRM1, RRM2, RRN3, RRP15, RRP1B, RRP36, RRP7A, RTEL1, RTL8C, RUMY2, RXFP1, RXFP2, S100A12, S100A8, S1PR3, SAAL1, SACK1H, SAE1, SAMD9L, SASH1, SATB1, SCAMP5, SCARB1, SCCPDH,
SCD, SCML2, SDF2L1, SDHD, SEC14L1, SEC14L3, SEC61A1, SELENOI, SELENON, SELENOW, SEMA3F, SENP3, SEPSECS, SEPTIN11, SEPTIN2, SEPTIN9, SERPINB6, SERPINB8, SESN3, SET, SF3A3, SF3B3, SFPQ, SFXN1, SGO1,
SH2D4A, SHCBP1, SHISA5, SHMT1, SIN3A, SIPA1, SIPA1L1, SIRPA, SIRPB1, SLAIN1, SLBP, SLC12A6, SLC16A3, SLC1A4, SLC1A5, SLC20A1, SLC22A5, SLC25A1, SLC25A10, SLC25A17, SLC25A22, SLC25A32, SLC25A40, SLC25A5, SLC26A9,
SLC29A1, SLC2A5, SLC2A9, SLC35A4, SLC35B2, SLC35D1, SLC36A1, SLC36A4, SLC37A4, SLC38A1, SLC39A9, SLC3A2, SLC41A1, SLC43A3, SLC4A1AP, SLC4A7, SLC5A6, SLC71A2, SLC7A11, SLC7A5, SLC8A1, SLC9B2, SLFN11, SLFN13, SLITRK5,
SMARCA2, SMARCD1, SMC1A, SMG7, SMG9, SMPD2, SMPD4, SMYD3, SNRNP25, SNRPE, SNTB1, SNX13, SNX5, SNX9, SOAT1, SORD, SPAG5, SPATA13, SPATA18, SPC25, SPCS1, SPDL1, SPG21, SPIRE1, SPTLC2,
SQLE, SQOR, SREBF1, SRGAP2, SRMS, SRPK1, SRRM1, SRSF1, SRSF2, SRSF7, SRSF8, SRXN1, SS18, SSB, SSRP1, ST14, ST3GAL4, ST3GAL6, ST8SIA4, STAG2, STIL, STIM1, STIP1, STK39, STK4,
STMN1, STUB1, STX2, SUN2, SUPT16H, SURF4, SUSD1, SUSD3, SUSD6, SUV39H1, SVIL, SYK, SYNCRIP, SYNGR1, SYS1, TAC4, TACC1, TACC3, TAF1A, TAF5L, TAF6, TAF9B, TAGAP, TALDO1, TARDBP,
TASOR, TBC1D14, TBCD, TBL1XR1, TBX3, TBXAS1, TCOF1, TDG, TEAD4, TENT4A, TENT5A, TESC, TEX261, TFDP1, TFRC, TGFB1, TGFB2, TGOLN2, THAP12, THRA, TICRR, TIMCC, TIMELESS, TIMM10, TIMM13,
TIMM17A, TIMM21, TIMP2, TINF2, TIPARP, TIPIN, TLCD3A, TLR2, TM9SF4, TMC8, TMED10, TMED8, TMEM106C, TMEM167B, TMEM184B, TMEM229B, TMEM33, TMEM41A, TMEM45A, TMEM62, TMEM87A, TMEM97, TMIGD3, TMPO, TMTC1,
TMX2, TNFAIP2, TNFAIP6, TNFAIP8, TNPO3, TNRC6A, TNS1, TOE1, TOMM34, TOMM40, TOMM40L, TOP2A, TOP3A, TOPBP1, TOR1A, TOR2A, TOR3A, TOX4, TP53BP2, TP53I11, TPGS2, TPX2, TRA2B, TRAPPC2L, TREML2,
TRHDE, TRIB2, TRIB3, TRIM14, TRIM28, TRIP13, TROAP, TSPAN14, TSPAN2, TSPAN3, TSPYL4, TSR1, TTK, TTL, TTLL12, TUBA1A, TUBA1C, TUBB, TUBB4B, TUBB6, TXNDC5, TXNL4B, TXNRD2, TYMS, TYRO3,
UBA6, UBB, UBE2C, UBE2E3, UBE2J1, UBE2L3, UBE2Q2, UBE2S, UBE2T, UBFD1, UBQLN1, UBR7, UBXN7, UCK2, UCP2, UFD1, UGCG, UHMK1, UNC5C, UNG, UQCRC1, UQCRC2, UQCRFS1, URB2, USB1,
USP1, USP13, USP21, USP32, USP37, USP46, USP5, USP51, UXT, VAC14, VASP, VAT1, VAT1L, VCX3A, VDAC1, VDAC3, VIT, VOPP1, VPS25, VPS72, VTI1B, WARS1, WBP11, WDR1, WDR18,
WDR36, WDR76, WDR82, WDR90, WLS, WWP2, XPO5, XPO7, XRCC2, XYLT1, YKT6, YWHAB, YWHAE, YWHAH, YWHAQ, ZC3H18, ZCCHC2, ZDHHC2, ZDHHC3, ZFP69, ZFYVE26, ZNF219, ZNF232, ZNF234, ZNF253,
ZNF302, ZNF320, ZNF395, ZNF410, ZNF439, ZNF512B, ZNF544, ZNF585B, ZNF607, ZNF614, ZNF639, ZNF672, ZNF83, ZNG1A, ZWINT, ZXDA

Set: GSE181003 3 V 2 SELINEXOR HUMAN
Study: GSE181003
